Gene set: MAPK6
Species: Homo sapiens
Database: Enrichr library LINCS L1000 CRISPR KO Consensus Sigs
Set type: genes differentially expressed after knockdown, knockout, mutation or overexpression of the named gene
Resource: https://maayanlab.cloud/sigcom-lincs/#/Download

Up-regulated or higher (248):
DLG5 RTN2 SUMO3 RNASE3 HAL FZD7 PTN ADGRE5 PDGFRA RAMP1 PDZK1IP1 MITF DEFB1 QSOX1 SSPN UBL4A FAM50A MET G0S2 TRAPPC4 FCGR3B ANXA4 NNMT ADAMTS5 COX7A1
C3 PCSK6 ARG1 GAPDH PDE4A FLRT3 ALB TAPBP NFE2L3 CX3CR1 TIMP1 NCF2 HTRA1 ANXA11 SOX10 ACSL1 RBP1 MMP7 CHI3L1 KMO TYROBP PRNP SERPINA3 MNDA SOX11
ZCCHC24 DLK1 ASXL2 CP DEGS1 CD53 PSMB8 TCN1 S100A8 TNFAIP6 MBOAT7 HOPX POLR2I APOD SERPINA1 MX1 SPARC LOXL2 CXCR4 SPON2 B4GALT5 ZNF395 CST6 EEF1A2 HOMER1
PPP2R3A MGLL CYB5R2 STC1 CRYBG1 MMP1 FGG VSIG4 SCGB2A2 LY6E CNN1 NPRL2 CFI HLA-DQA1 VAT1 DMAC2L SEMA4C YTHDF1 BAG2 DCN KRT19 MAMLD1 KRT23 GNAS TAGLN2
MCUR1 DDAH1 NUCB2 HLA-B CXCL8 KCNJ16 PLAAT3 MXRA7 TUBB2A HTATIP2 EGR2 EREG FPR1 SOX9 CHST15 DSP LGALS3 MAOB APBB2 IER5 APLP2 NID1 CCL20 TMEM131L PPA2
PTGIS LIMCH1 GTF3A LSM5 METTL5 ALOX5AP KRT18 MDK GDF15 STK39 GPC4 PTX3 LUM SERPINB6 ARHGAP29 CTNNAL1 LAMC1 SLC6A14 ITPR3 TENT5A IFI44L NMU TMEM50B FABP7 ITGAM
HS1BP3 THBS2 NVL STEAP3 ART3 DNAJC12 DES BIRC3 COCH AREG RRAS SMAGP ITGB2 DKK1 LMO2 DCLK1 LDB3 BTN3A1 PLIN2 S100P MTF2 TUBB2B HAMP SNX10 BCL2A1
PLAAT4 L1CAM RBPJ FEZ1 HLA-C HACD1 SLCO4A1 ACAT1 AQP1 VPS72 TIMP3 EPCAM RNASE1 ARL6IP5 TACSTD2 VAMP8 ANXA10 TGM2 GABRP GBP2 FUT8 MMP19 QPCT SLC39A8 PIGP
PLBD1 AMIGO2 IFIT1 IFI27 KYAT3 TFPI2 SERPINB9 GALNT11 TAP1 NFE2 ALOX5 EGR3 FN1 PPA1 UXS1 CAV2 RNASE2 CYP4B1 CNIH4 COL6A1 SLC5A6 IFITM1 KAZN RNASET2 NPTX2
ISG15 CFB ZNF43 SHROOM2 CLC ST3GAL5 COMT GDPD5 COL9A3 LIMS2 PLAT FLG MIA STS PRDX2 NDP COLEC12 MSRB1 SORBS2 ARNT2 MMP2 PSMB9 HPCAL1

Down-regulated or lower (244):
LIPG, PLXNA2, CRIP1, SGK1, SOCS2, AKR1B10, VAV3, GATA2, CRY1, SLC35A3, HNRNPH1, DDX5, IDH3A, PPIP5K2, ZFP36, ACKR3, GOLM1, PRC1, SULT1A1, DEPTOR, DMXL1, SMC1A, PRKACB, GPC3, A1CF,
ADAMDEC1, EIF1AY, HNRNPA1, OLFM1, KRT6A, CCDC47, YTHDC2, MAP7, CCL19, GSTA1, XPNPEP2, BRD2, ARHGEF3, IGF1R, CLEC10A, FABP5, TGM1, MOAP1, NUSAP1, SPIB, NPR3, TPBG, AKR1C2, PDE1A, PPP2R2B,
TDO2, MYO5A, SCAND1, ENPP2, TIMELESS, SMAD4, PHLPP1, ITM2C, SPAG1, NTS, CYP3A5, TFF3, PCK2, ABCF1, ARIH1, UGT2B28, EPHX2, FCER1A, GSDMB, PCDH9, NCOA2, CALML4, RASIP1, NEO1, ALDH3A1,
FGFBP1, AFG2B, KYNU, GADD45B, SI, PDE2A, SOCS1, HACD2, NRCAM, NR5A2, UBE2J1, NAT1, BDKRB1, RBM25, CASP2, BAZ2B, ARPP19, PPP2R5E, PIR, ACOX1, CIAPIN1, PIGB, LTB, RPP38, GK,
CA11, DSG3, NDRG1, PPP4R3A, ASPH, FRMD4B, SUB1, BBS4, PCLAF, KDM3A, ELP1, SFRP4, ABCB1, IRF4, KRT13, ADNP2, BMP2, SLC25A46, BCOR, CLINT1, CYP4F3, ROBO1, MYO15B, NHERF1, GABRE,
RAP2B, CDH1, ZCCHC10, SP3, LUC7L3, FABP1, ARGLU1, TBX3, PTPRCAP, RGS5, ABHD4, HNRNPA0, PYROXD1, CCNF, CD2, SLTM, RRS1, MUC16, LMNB1, HDGFL3, GCA, PARM1, TMF1, COBLL1, UNC119B,
RPS4Y1, APOM, NQO1, PTPRN2, ITPRID2, PRR7, LGALS2, GCLC, RPIA, TARDBP, ASCL1, BANK1, RAI14, CXCL14, DNASE1L3, HSPH1, ZWINT, SPRR1B, SLC25A32, NECTIN3, PFKFB3, TMED3, STAM, AKR1C1, MEP1A,
PLVAP, MEIS2, TSPAN7, CORO1A, HNRNPL, CHGB, EIF2S3, ARFIP2, UCP2, TFDP1, BMP6, CNPY3, EXT1, DIO1, PCK1, CR2, CBX5, RB1CC1, HSD11B2, GADD45A, AQP3, HOOK2, YEATS4, LRRC1, PRKCQ,
UBR7, MMP9, SLC7A9, AKAP8, MAN2C1, LONP2, EPHB2, MINDY1, ABCC2, ISG20, UBE3B, RAB17, SCGB2A1, CD1E, TBC1D31, ADM, VEGFA, GADD45G, CCN2, PER2, ITK, BAMBI, TRAT1, MED1, PEG10,
ATP2A3, ARID4B, HMGB2, MFF, NUCKS1, PTGER4, CDH17, SPRED2, CDC20, TMEM14A, BNIP2, PTPRK, SPRR1A, RCBTB2, ATP2B1, IQGAP2, PPIB, NUPR1, ETS1
